Organism: Homo sapiens
Source: Enrichr library LINCS L1000 Chem Pert
Set type: genes differentially expressed after treatment with a drug or compound
Resource: https://clue.io/

Up-regulated or higher (193):
CACNG5, PRCP, URI1, SPINK2, DYNC1LI1, NREP, ATG4B, HLF, EIF2B3, BSPRY, GABRB3, PHGDH, AMT, SRC, DNAAF2, ADAP2, GATA3, SIKE1, GPAA1, BHLHE40, CCND1, ARHGAP28, RETREG2, AMACR, TAF4,
ICAM3, MNAT1, HLA-DOA, PLXDC1, HNRNPA3, ABRAXAS2, CCL25, KLHL21, CEP104, HEMK1, APEH, SLC38A6, ANGPTL2, ZNF586, AKR1B1, C5, PKP3, NABP1, CD7, OR10H2, C1QA, CD44, CYLD, ADCYAP1, CALM3,
IGFBP1, SKIC2, SLC30A10, CCR9, CDK10, CRY2, IQGAP1, P4HTM, COPZ2, ARHGAP35, BTD, PLXNA1, WASHC3, CA4, AMDHD2, EPS8L1, ARID1A, RITA1, MYOZ2, BAIAP2, BCL2L14, CDC40, LMCD1, ABCF2, UBE3B,
ATP13A3, APOC1, SBSPON, CEACAM1, ASIC2, AFF1, EML3, GPR107, CXCR3, EHMT1, APOO, GYPA, FOXC2, FNBP1, EN1, EDEM3, DVL1, SIRT3, AK2, ARHGEF3, DNTTIP2, APPBP2, EPOR, HSP90B1, DUSP5,
NOP16, PTK2B, MELK, HSPH1, DPM2, SOX11, JPT2, CHMP6, CIAO3, HFE, DTL, AKAP9, CCL18, MAP3K7, MPIG6B, CDC14A, GLP2R, NOLC1, GRIK1, ADD3, CA12, BZW1, TMEM97, BAP1, CILP,
REG1CP, RBM48, FGF5, RFX1, HDAC6, C11orf71, ALDOB, ARL4C, CENPC, ADAM11, AMZ2, CFH, RBM15B, FOXJ2, LAP3, ACTB, GTF2E2, CD79B, BIN2, COL11A2, ATP11A, HCG4B, CASP6, ARHGAP33, CORO1A,
CEACAM7, HNF4G, ADH5, TRIM13, DICER1, ESR1, ATXN2L, JUN, AKAP8L, CEP170, SPAG7, AASS, ZC3H7B, NUDT21, CCDC59, CRYGC, GHR, CLCN7, COPS3, CD6, TMEM258, CEP97, NOTCH1, ATP5MJ, ANKRD36BP2,
FBL, AURKA, SRPK3, FN1, STX1A, SYNGR3, ERLIN1, ENTREP3, CRYGA, TEX41, NPRL3, MAP3K7CL, TPI1, RFPL2, ECEL1, GPR22, APOE, SH3BP5

Down-regulated or lower (40):
DSP, IDS, BCL6, SMNDC1, DUSP7, CCDC33, HBS1L, GMDS, ALDOA, SPATA6, TNFAIP8, PLEKHH3, KARS1, NUP210, ITSN1, CD84, SHTN1, ABCF1, TNFRSF21, MAPKAPK2, IRF5, ELK4, B4GALT7, CD163, CD86,
CASP3, ARHGAP28, PSMG1, RAB15, COPB2, CLEC1B, ARAP2, CDC25C, JADE2, ATP8B2, DLEC1, JMJD6, KRT31, GNL3L, IKBKE

Gene set: CPC013 VCAP 6H-BRD-K69852452-10.0
